# Cell-essential genes in Panc 08.13

Organism: Homo sapiens
Source: BioGRID ORCS
Library: Human CRISPR Library v.1.1 (CRISPRn, knockout, Cas9)
Format: Pool, negative selection
Genes scored: 17995
Analysis: BAGEL
Hit criterion: Score.1 (Bayes Factor) > 0.0
Study: Behan FM (2019), PMID 30971826

Genes with a Scaled Bayesian Factor (BF) greater than 0 were identified as fitness genes (hits) for this cell line in this CRISPR screen. The modified BAGEL analysis computed gene-level BFs by the sgRNAs by averaging them instead of summing them. A 5% FDR threshold was used.

Hits (1193):
RPL7, KANSL2, USP17L5, LCE1E, UBTF, CCT3, SF3A3, RPS8, PSMC4, XAB2, RRM1, PPP1R10, MFAP1, YRDC, SPC24, POLD1, CDT1, HINFP, RPL23A, EIF4A3, RPL13, MED20, UXT, YJU2, PSMC3,
RPS23, MED22, BIRC5, BCL2L1, KNL1, GSPT1, RPL8, PTPN23, UBE2I, SUPT5H, CKAP5, USP39, UBL5, TSG101, TOP2A, TICRR, THOC2, SS18L2, SRSF3, SRP54, SNUPN, SNRPG, SNRPF, SNRPE, SNRPD3,
SNRPD1, SNRPA1, SMU1, SF3B5, SF3B3, SF3B6, RPS7, RPS4X, RPS3, RPS28, RPS20, RPS19, RPS18, RPS15A, RPS15, RPS12, RPLP1, RPL5, RPL37A, RPL34, RPL32, RPL21, RPL15, RPAP1, RPA1,
RGPD6, RBMX, RAN, PUF60, PSMD3, PSMD11, PSMC2, PSMB4, PSMA6, PSMA3, PRPF38A, PRPF31, PPP2CA, PPIL2, POLR2L, POLR2K, POLR2G, POLR2F, POLR2C, POLR2B, POLR2A, PLK1, PHF5A, PFDN6, PCNA,
ORC6, NPIPA5, SNU13, NARS1, MED6, MED4, MED11, MAT2A, KRAS, KIF23, KIF11, IK, HNRNPK, HMGCS1, H2BC15, H2BC9, H2BC7, GTF2E2, GINS2, GINS1, FAM86B1, EIF1AX, DTL, DHDDS, CTDP1,
CDK1, CDC7, CDC27, BCL2L2-PABPN1, AURKB, ATP6V0C, ATP2A2, ARIH1, AQR, VPS25, SPC25, WDR33, SARS1, CSE1L, NEDD1, INTS9, CDC45, RUVBL2, COPB1, SMC4, POLA2, EIF1, ATP6V1A, NUP133, UBA52,
IPO13, RPL18A, RPL27A, POLR1F, MED28, POLR3F, NXT1, RPL31, MED26, CCND1, RPL17, RPL12, GPN2, RACK1, TBC1D3F, POLR2H, SMC5, CCT6A, DNM2, CDK9, GPKOW, MAD2L1, RPL11, DHFR, PSMD2,
ACTL6A, EIF3D, PFDN2, SF1, PSMB3, VCP, RPS21, SKP1, RPS11, EIF3B, IGBP1, CRNKL1, RPL3, SEC61A1, DONSON, LSM2, ABCE1, PMF1-BGLAP, OGT, CHEK1, RBM39, ERH, COPB2, ALYREF, RBX1,
DYNC1I2, PKMYT1, TRAPPC8, LTO1, ANAPC10, RPL24, TRAPPC3, NCBP1, CFAP298, RPA3, CSNK2B, BRD4, NEDD8, RPL30, CLSPN, PRMT1, PSMA1, SART3, POLR2M, DOCK5, INTS7, EIF3F, NSL1, NUP205, LSM5,
SNRPB, INTS6, PSMA5, LSM7, RPL26, H2BC3, ALG2, CPSF3, TAF6, TAF1, ECD, CCNK, IARS1, POLR3A, MED27, EIF3A, CDC20, ELOC, PSMB2, TTC1, RPL19, GTF2B, LSM3, AARS1, RPL36,
HNRNPL, CHMP7, ATP6V0D1, GINS4, SRSF7, RAF1, U2SURP, PSMC1, PSMA2, PAFAH1B1, DHX9, WEE1, ATP6V1H, DDX56, ACTR8, RPS5, POLR2E, RPL22, PCBP2, PRC1, RPLP2, RAC1, NAA50, SRSF1, KAT8,
YBX1, SNRPB2, INTS11, MED18, SLC7A6OS, SLC9B1, RPSA, U2AF2, RINT1, EIF3G, VCY, UFD1, ANKLE2, CHMP2A, SBDS, EEF2, SNRNP200, ELOF1, HAUS1, CIAO3, LUC7L3, GTPBP4, NCAPG, BRD2, FBXO5,
KIN, RPL10A, HTATSF1, CENPW, EXOSC9, RSL24D1, NUS1, ALG11, RANGAP1, RBM17, GTF2E1, NUDT21, CHMP6, POLR3B, DHX8, ATR, PABPN1, CENPM, ELOB, KIF4A, RPL7L1, ALG1L1P, CLP1, PSMD12, HEATR1,
U2AF1, EEF1A1, KARS1, INCENP, SNRNP27, PRAMEF6, MED29, AKIRIN2, CENPK, NAPA, SF3B2, DHX16, EFTUD2, LSM4, UFC1, ISCU, RHOQ, NSF, NCBP2, CCNA2, VDAC1, BRF2, PDCD7, DDX39B, SACM1L,
CENPC, PSMB1, SNAPC4, WDR46, TSR2, VPS37A, CDC123, PRPF8, CDC5L, USPL1, DHX15, AK4, PMF1, INTS15, NUP153, PSMA7, CRKL, UBA5, CDK7, UPF1, ECT2, SFPQ, POLR2D, EIF2S3, RNF4,
SAP30BP, EFL1, CDC6, PRELID1, ZWINT, SF3B4, TANGO6, MCM3AP, H3C13, INTS1, STX18, SRRT, SNAPC1, UPF2, ATP6V1G1, TOPBP1, CNOT3, HGS, CCT2, SF3A2, CCT8, MYC, PRPF4, RABGGTB, COPA,
RBM14, BUD31, VPS28, URI1, TXNL4A, SNF8, SF3A1, PSMD14, PSMC6, POLR2I, KPNB1, EIF3I, CLTC, RHEB, VARS1, HNRNPC, HCFC1, NUF2, RAD51, POMP, ZNF830, HAUS3, RBM22, RPS9, KRTAP5-10,
RRN3, SMC6, RPA2, SNRPD2, PDPK1, ATP6V1B2, BUB3, PSMB7, PPP1R11, PGAM4, ACTR2, MED17, XPOT, XRCC6, WDR70, HMGCR, LCE2A, TNPO3, RRM2, PLRG1, SENP6, CDC16, AHCTF1, INTS10, THOC5,
RAMAC, UBAP1, GTF2H1, SLU7, MCM7, ABCF1, DDB1, PRELID3B, IFITM3, MTBP, POLD3, MCM2, EPRS1, SMARCA5, AMD1, RBBP8, CPSF2, ANAPC1, RBBP6, NUP214, PPIL4, PDRG1, RPL18, TARS1, LARS1,
RABGGTA, INTS12, NELFA, YARS1, WDR82, CDC73, MED31, SRSF2, H2AC17, EIF2B4, SNAPC3, KRTAP4-11, SUPT6H, KRTAP9-4, H2BC4, ESPL1, PYROXD1, SIN3A, BRF1, SDE2, ID2, SNW1, INO80, MCM10, RBM25,
FAM50A, SEC13, EIF2S2, SMC2, SBNO1, ANLN, PHAX, GTF2F2, TUT1, NFRKB, NKAP, SEC61G, VPS36, CARS1, RBM48, RAB10, ABCB7, MCM6, CTCF, MIS12, TOMM7, RIOK1, DHX37, PSMD13, SSX4,
RPS25, FTH1, ERVW-1, NUP160, RPS24, PSMD1, TRPM7, PISD, PPP2R3C, EIF3J, SNRNP48, NUDT4, SYMPK, KIAA1143, CDK11A, ELMO2, TLK2, PRIM1, MTREX, H2BC13, ZNF407, SUPT16H, TPX2, CCNB1, GMPS,
H2BC11, RPLP0, GMPPB, RPS16, RPL7A, LLPH, ZBTB11, DTYMK, RAP1B, RACGAP1, CLNS1A, CNOT1, SMNDC1, BNIP1, NPAT, PPP1R8, CCT7, PPP1R2, PTPN11, MAK16, NAA38, SUPT4H1, TONSL, PSMG3, INTS14,
RPS13, USP8, PRPF3, INTS8, CDC23, TRAPPC2, CHAF1B, SSU72, UBB, RUVBL1, PRPF19, MAGOH, SRP19, EIF3CL, DDX47, GRB2, VIRMA, MARS1, XRN1, USP18, CFLAR, ARMC7, SPDL1, EIF3M, ATP6V1F,
ZMAT2, GPN1, GFPT1, DHFR2, PRP4K, COPE, TMEM183A, YWHAZ, VPS35, GBF1, RNF113A, NUP62, EIF5, SNAPC2, RPL6, INTS3, UBE2M, USP37, RPL35A, ATP6V1E1, PPP1CB, ZNF207, NUP155, INTS2, COPS6,
COPZ1, ERCC3, CDC42, BORA, SOD1, DYNLRB1, NBAS, PSMD6, SYS1, EIF2B5, ZNF285, CHMP4B, ARCN1, POLR3E, RPS2, SDHC, NSMCE4A, H3C14, TUBB, TFDP1, LDHA, NFYC, ATP6V1C1, EIF2S1, PAF1,
EIF3E, RPS6, ZNG1A, RBBP4, POLE2, ATP6V1D, TAF12, NPLOC4, POLE, INTS4, WDR43, TAF5, RPL35, SLC25A38, RPL36A, CIAPIN1, ZC3H13, UBR4, TAF7, RNF103-CHMP3, BUB1B, MED30, RABL2A, KRTAP5-6, PSMD7,
NAA20, PHB1, NUTF2, SCFD1, DYNC1H1, EFR3A, TUBA1C, HAUS6, KCMF1, DPY30, SRBD1, ZFC3H1, MED9, EIF4E, TRAPPC5, WDR7, BCAS2, CDCA8, SP1, KRTAP4-2, SMARCE1, XRN2, USP10, DPCD, FAM204A,
FECH, TRA2B, MEPCE, SPCS3, CHMP3, BMS1, KCTD9, SYNCRIP, DUXA, GZMH, H2AC16, UTP15, GGTLC2, CHERP, TAF8, NUDC, DHX38, NUP85, TRIM49D1, LIMS3, TCOF1, ICE1, ASH2L, HMHB1, CENPN,
POLR3G, GARS1, PCDH11X, ZC3H8, NDC80, EIF3C, RPL4, DDX59, PSMA4, PPP1R12A, ADH5, DARS1, HAUS7, LTV1, H2AJ, TMA7, BDP1, SMG1, ELP4, DDOST, ZNF335, CACTIN, METAP1, CBX3, ORC1,
RAB28, ZBTB35, CCT5, NRBF2, KRTAP5-11, NAPG, MCM5, RPS14, BUD23, PRPF6, HAUS4, TERF1, RPL14, HSPA9, AKR1B15, POLR1C, RPS27A, NSA2, TRMT112, TFIP11, RPL27, COX20, POLR1H, NUP98, 729574,
CENPI, SNRNP70, CNOT9, UBA1, TIMELESS, PSMG4, RNGTT, LCE1F, RBMX2, SLC39A7, TMEM230, RBBP5, CCNH, INTS5, YTHDC1, CHAF1A, UQCRH, SMS, GPN3, NOP56, MDN1, PRAMEF7, SDAD1, DEFB114, VCX2,
ATP6AP2, WBP11, GINS3, PRDX3, ANAPC2, GGPS1, DEXI, FAM177A1, EIF2B3, METTL14, WDR25, RFK, EAPP, ALG14, RIOK2, PSMB5, CWC22, TAF13, H2BC21, COIL, SUGP1, HDAC3, BCLAF1, SRSF11, CENATAC,
SLC12A7, MPHOSPH10, NUP50, TAF2, PTK2, PRAMEF5, TOP1, ALG1, NUCLEOLIN, TDG, ANAPC4, TIPIN, VPS26A, OLA1, ARPP19, HARS1, AP2M1, HMGA1, THOC3, RPAIN, SAP18, NCAPG2, RBMXL1, KANSL3, LCE2C,
PNN, DUT, FCF1, LSG1, ZNF91, CSNK2A1, ZC3H18, MED21, RBM42, HSPE1, GOLGA6A, POM121C, PRMT5, CRCT1, EIF5B, LSM12, PWP2, TTC27, DDX46, HAUS5, PSMC5, TAF10, FOSL1, NRF1, DSN1,
TCEAL7, POTEG, ADSS2, USP1, WWTR1, WNK1, SRPRA, MRPS21, TPT1, KRTAP12-4, ADSL, TCERG1, RAB1B, NCAPH2, CENPL, SHLD2, RCC1, MRPL34, GEMIN7, DNAJC9, MT1E, STRADB, BNIP3, LYRM7, TSLIG1,
RNPC3, CRIPTO, PTTG1, DDA1, GTF2A2, LENG8, ALDOA, UBE2V1, RNPS1, GMNN, NDUFB3, ITGB5, NRDE2, SELENOK, CDC26, HNRNPA1, NFS1, DDX20, DDX3X, PIGY, DDX41, MCM4, HSPA5, GNL3, DNAAF10,
TUBGCP3, COPS2, POTEJ, IPO7, ATP6AP1, SEC16A, LIAS, THRAP3, QARS1, WDR77, RBM26, ACTG1, DDX24, PRPF18, AK6, DPPA3, RPL26L1, WDR5, ATP5MG, ZBTB17, PRB1, RPL13A, LPAR1, CMC1, COPG1,
EWSR1, H3-4, C3orf38, PRR13, POLR3C, RPL38, DDX54, SUDS3, SSB, GML, SPDYE1, POLR1A, THAP5, RBM10, YAE1, ARF4, CDC37, RFC1, YKT6, IMPDH2, SRP68, YWHAE, RAD21, GTF2F1, RRP15,
MRTO4, MVK, ENY2, PSMD8, MMS22L, AAMP, WDR75, GLE1, THOC7, RPL28, TOP3A, MED7, GEMIN8, HAUS2, PFN1, WARS1, GGTLC1, EIF2B2, PABPC1, CNOT7, EP400, RHOA, NIFK, MARCHF5, TM2D3,
TAAR1, DDX18, TMED10, ATP5MC1, ZNF429, MAPK6, TPR, NELFE, SETD1A, COX17, ATP5MC2, KRTAP5-8, SRRM1, ANAPC5, PKN2, ING3, LYRM4, HSP90B1, RPP14, ETF1, ZNF486, LCE2D, ZNG1C, UTP20, RPS10,
ARPC3, SHOC2, HIRA, BCAR1, ARL2, EGFR, MED14, EXOSC2, MASTL, RNMT, ARF3, KDELR3, EEF1B2, AP3S1, ATP6V0B, EIF3H, SVBP, COX7B, KRTAP9-2, PGGT1B, PRPF38B, METTL16, POLA1, RTF1, ZNF98,
NOL7, ZNF141, ZNF730, YY1, HNRNPH1, HENMT1, RPAP3, INTS13, UTP11, SPOUT1, CSTF3, NUP58, ATP5MF, TBL3, DNAJC17, ANAPC11, PIH1D1, TVP23C-CDRT4, ITGAV, SP110, FLII, BTAF1, TRRAP, KRTAP5-1, RRP9,
PPIA, COPS8, EIF4A1, FERMT3, KAT5, H2AC14, CELSR2, LCE2B, PTMA, CCNT2, RTF2, DR1, C1D, XRCC5, MAPRE1, HMGN5, SRP9, SON, DNAJC8, SEM1, ST3GAL1, CNOT2, KRTAP4-7, COPS5, LUZP6,
IMP3, LCE1A, SAE1, HBS1L, EXOSC6, SRCAP, PPP1CA, ZNF559, FNTA, HSBP1, CDK12, DMAP1, HMGB1, PSMD4, PGD, RLIM, KAT7, SHCBP1, ATRIP, EXOC1, TMEM258, ZNF273, IGLON5, PAK1IP1, TAF1A,
BUB1, TTK, AURKA, NT5C3A, RPF1, FARSB, TRAPPC11, H2BC6, DBR1, NUBP1, EGR2, SMG5, POLR1B, XAGE3, FCGR1BP, RBM8A, DBF4, RPP21, TUBGCP4, AP3M2, PIGC, NIP7, SMG6, LIN9, CDC25B,
MCRS1, NCAPH, SRC, BOLA3, HSPE1-MOB4, ESS2, DPM2, TNS3, UBA2, IFNL2, RCN1, H3-3B, KDM2A, CDRT15, NOP16, SMG7, POU5F1, TFRC, RNF11, AHCYL1, FURIN, DDX21, SNAPIN, SLC38A2, JKAMP,
FKBP1A, CCDC59, TARDBP, MED1, RMP64, RPE, BPNT2, G3BP2, CDC40, AADAT, ELP3, DSTN, NFE2L3, TADA2A, ANKRD36, NXF2, LIMS1, NUFIP1

Cells: Panc 08.13 (Cancer Cell Line)
Setup: Timecourse, 14 Days
Phenotype: cell proliferation
